Organism: Homo sapiens
Source: Enrichr library LINCS L1000 Chem Pert
Set type: genes differentially expressed after treatment with a drug or compound
Resource: https://clue.io/

Up-regulated or higher (126):
ADAMTS8, ADARB1, ADRA2A, AFF1, AGER, APOBEC3A, ARHGAP33, ARHGAP35, ASMTL, ATP2B1, ATXN2L, BBIP1, C11orf71, CCDC59, CCL17, CDC14A, COX7C, CYP1A2, CYP51A1, DARS1, DNM1L, DPT, EDEM1, EHD2, EID1,
GMNN, GNAI3, GPD2, HACL2, HSPA1L, HSPG2, HTT, HUNK, HUS1, ICA1, ID4, IDH3A, IFNW1, IGFALS, IL22RA1, IL27RA, IQSEC3, ITIH4, ITM2B, KAT8, KCNJ12, KCNMA1, KDM4A, KDM6A, KIF18B,
KIF22, KLHL20, LAMP2, LGR4, LMO4, LRTM1, MAP4K5, MAPKBP1, MFNG, MGRN1, MPP3, NAV2, NEU2, NFIB, NOX4, NPAS2, NPR2, NPTN, NPY, NR2E3, NR4A3, NRP1, NSUN6, ODF2, OLFML2B,
OPRPN, OR1D2, P2RY14, P2RY2, PCMT1, PDE4DIP, PHC1, PKLR, PLXNB2, PNOC, PPFIBP2, PPIA, PRAMEF11, PRCP, PRDM5, PRKCI, PRNP, PRPH, PRR14, PTPRO, PVR, PYY, QKI, RAB3GAP2, RASA1,
RBCK1, RETSAT, RFC5, RPUSD2, SCYL3, SEC63, SERPINE1, TAF1D, TAF6, TAOK2, TBX10, TCF12, TCF3, TCP10L3, TEAD3, TGFBR2, TM4SF1, TM9SF1, TMPRSS3, TRIM44, UBAP2L, WNT7A, WSB2, YRDC, ZKSCAN4,
ZNF407

Down-regulated or lower (172):
ABCA6, ABHD2, ADAMTS9, ADCY10, ADCY2, ADGRB3, ADH5, AGL, AKAP1, AMACR, AMZ2, AOX1, APBB2, APEH, APOC4, APOD, APOO, AQP1, ARF6, ARHGAP25, ARMH3, ARPC2, ASCL1, ASH1L, ASRGL1,
ATP6V1D, ATRX, ATXN7L1, AUP1, B3GALT1, B4GALT3, BAD, BCAT2, BECN1, BGN, BHLHE40, BID, BNC2, BRCA2, BSPRY, BTC, C8A, C9, CABIN1, CADM3, CALD1, CALM1, CALML5, CARTPT, CASKIN2,
CBFB, CCDC144A, CCL5, CCND3, CD59, CD81, CD84, CD86, CDHR1, CDK10, CDKN2A, CDSN, CENPC, CENPI, CEP135, CEP83, CFLAR, CHD3, CHI3L1, CHIC2, CHMP6, CIAO3, CIB2, CLN3, CNNM1,
CNOT4, CNTLN, COPS8, CRB1, CREBL2, CRHR2, CROCC, CST1, CTSS, CYLD, CYTL1, DAXX, DDR1, DFFA, DHRS2, DIAPH1, DNAJB4, DSG2, E2F4, ECEL1, EEF1D, EHD1, EIF1AX, EIF4E2, EIF4EBP2,
ELK4, EML3, EMX1, EP300, EPHA3, EPHB2, ERGIC3, ESRRA, ESS2, EXOC7, FAM120A, FAM149A, FBXO11, FCAR, FGA, FGFR1, FGFR2, FOXA2, GABRA4, GLI2, GNA11, GNG5, GRB10, GTF2E2, GYS1,
HAND2, HAUS7, HCG4, HDGFL3, HEG1, HFE, HHEX, HIKESHI, HPRT1, HSPH1, HTR3B, IARS2, IQGAP1, JADE2, JMJD6, KIT, KLHL21, LRP10, MAP4K4, MELK, METRN, NGRN, NR1H2, PHGDH, PLS1,
PLSCR1, PSMC6, PSMD2, PTK2B, RAB21, RAB27A, RAI14, RPL13A, SCAND1, SH3BP5, SHB, STAT5B, TCEA2, TIMP2, TMCO1, TPM1, UBE2J1, UBE2L6, USP14, UTP25, ZNF862, ZNF91

Set: CPC014 A549 24H-s1122-10.0
